Organism: Homo sapiens
Source: Enrichr library LINCS L1000 Chem Pert
Set type: genes differentially expressed after treatment with a drug or compound
Resource: https://clue.io/

Up-regulated or higher (120):
- GNAS (GNAS complex locus)
- DDB2 (damage specific DNA binding protein 2)
- FEN1 (flap structure-specific endonuclease 1)
- C1orf35 (chromosome 1 open reading frame 35)
- SLC17A7 (solute carrier family 17 member 7)
- GADD45A (growth arrest and DNA damage inducible alpha)
- CDKN2A (cyclin dependent kinase inhibitor 2A)
- H2AX (H2A.X variant histone)
- COPS8 (COP9 signalosome subunit 8)
- EDNRA (endothelin receptor type A)
- VCAM1 (vascular cell adhesion molecule 1)
- PTPRC (protein tyrosine phosphatase receptor type C)
- CRISP1 (cysteine rich secretory protein 1)
- ALAS1 (5'-aminolevulinate synthase 1)
- SQOR (sulfide quinone oxidoreductase)
- PRDX6 (peroxiredoxin 6)
- ARIH1 (ariadne RBR E3 ubiquitin protein ligase 1)
- DSG2 (desmoglein 2)
- EXOC7 (exocyst complex component 7)
- PMPCA (peptidase, mitochondrial processing subunit alpha)
- ASAP3 (ArfGAP with SH3 domain, ankyrin repeat and PH domain 3)
- EN2 (engrailed homeobox 2)
- CXCL3 (C-X-C motif chemokine ligand 3)
- ALDOA (aldolase, fructose-bisphosphate A)
- CCR1 (C-C motif chemokine receptor 1)
- TAF1D (TATA-box binding protein associated factor, RNA polymerase I subunit D)
- TERF2IP (TERF2 interacting protein)
- PLS1 (plastin 1)
- LIMCH1 (LIM and calponin homology domains 1)
- ZNF91 (zinc finger protein 91)
- CCDC144A (coiled-coil domain containing 144A)
- ALDH7A1 (aldehyde dehydrogenase 7 family member A1)
- WASHC3 (WASH complex subunit 3)
- GNB5 (G protein subunit beta 5)
- MAP3K4 (mitogen-activated protein kinase kinase kinase 4)
- ISOC1 (isochorismatase domain containing 1)
- CLEC4A (C-type lectin domain family 4 member A)
- ANKRA2 (ankyrin repeat family A member 2)
- ZNF83 (zinc finger protein 83)
- APBA1 (amyloid beta precursor protein binding family A member 1)
- GYPA (glycophorin A (MNS blood group))
- DCTD (dCMP deaminase)
- HEG1 (heart development protein with EGF like domains 1)
- NR0B1 (nuclear receptor subfamily 0 group B member 1)
- ADAR (adenosine deaminase RNA specific)
- CALU (calumenin)
- ARHGEF18 (Rho/Rac guanine nucleotide exchange factor 18)
- CPNE6 (copine 6)
- EPOR (erythropoietin receptor)
- CLEC16A (C-type lectin domain containing 16A)
- RAB3GAP2 (RAB3 GTPase activating non-catalytic protein subunit 2)
- EPB41L1 (erythrocyte membrane protein band 4.1 like 1)
- ITGB3 (integrin subunit beta 3)
- PNLIPRP2 (pancreatic lipase related protein 2 (gene/pseudogene))
- CALCRL (calcitonin receptor like receptor)
- ARL4C (ARF like GTPase 4C)
- ZNF821 (zinc finger protein 821)
- FOXO4 (forkhead box O4)
- ETV2 (ETS variant transcription factor 2)
- ZNF862 (zinc finger protein 862)
- ARSD (arylsulfatase D)
- NR2F6 (nuclear receptor subfamily 2 group F member 6)
- BNIP3 (BCL2 interacting protein 3)
- APOC4 (apolipoprotein C4)
- FYN (FYN proto-oncogene, Src family tyrosine kinase)
- APOE (apolipoprotein E)
- CMA1 (chymase 1)
- MAPKAPK5 (MAPK activated protein kinase 5)
- LOC220594
- DGCR8 (DGCR8 microprocessor complex subunit)
- KIAA0753 (KIAA0753)
- LAMA3 (laminin subunit alpha 3)
- HFE (homeostatic iron regulator)
- LRFN4 (leucine rich repeat and fibronectin type III domain containing 4)
- DRD1 (dopamine receptor D1)
- MACROH2A1 (macroH2A.1 histone)
- BIRC2 (baculoviral IAP repeat containing 2)
- GOLGA1 (golgin A1)
- CA12 (carbonic anhydrase 12)
- ST3GAL6 (ST3 beta-galactoside alpha-2,3-sialyltransferase 6)
- CD1B (CD1b molecule)
- COPS7B (COP9 signalosome subunit 7B)
- ARHGAP28 (Rho GTPase activating protein 28)
- DHRS12 (dehydrogenase/reductase 12)
- GRK6 (G protein-coupled receptor kinase 6)
- ERBB3 (erb-b2 receptor tyrosine kinase 3)
- ALDH9A1 (aldehyde dehydrogenase 9 family member A1)
- TEDC2 (tubulin epsilon and delta complex 2)
- EMG1 (EMG1 N1-specific pseudouridine methyltransferase)
- CAPN9 (calpain 9)
- ESRRA (estrogen related receptor alpha)
- RARB (retinoic acid receptor beta)
- CCNA1 (cyclin A1)
- CXCL10 (C-X-C motif chemokine ligand 10)
- BBIP1 (BBSome interacting protein 1)
- AKR1C2 (aldo-keto reductase family 1 member C2)
- GNAI2 (G protein subunit alpha i2)
- C9ORF38
- AURKA (aurora kinase A)
- FZD7 (frizzled class receptor 7)
- DMAC2 (distal membrane arm assembly component 2)
- DNASE1L3 (deoxyribonuclease 1L3)
- RETREG2 (reticulophagy regulator family member 2)
- CD2BP2 (CD2 cytoplasmic tail binding protein 2)
- XK (X-linked Kx blood group antigen, Kell and VPS13A binding protein)
- KDM3A (lysine demethylase 3A)
- ABR (ABR activator of RhoGEF and GTPase)
- COL18A1 (collagen type XVIII alpha 1 chain)
- IL13RA1 (interleukin 13 receptor subunit alpha 1)
- TJP1 (tight junction protein 1)
- DDX42 (DEAD-box helicase 42)
- DNAH3 (dynein axonemal heavy chain 3)
- GTF2H3 (general transcription factor IIH subunit 3)
- APIP (APAF1 interacting protein)
- CLCN7 (Cl-/H+ antiporter 7)
- NR0B2 (nuclear receptor subfamily 0 group B member 2)
- CLEC1B (C-type lectin domain family 1 member B)
- ZNF451 (zinc finger protein 451)
- CHRDL1 (chordin like 1)
- CAMK2B (calcium/calmodulin dependent protein kinase II beta)

Down-regulated or lower (117):
- ATP6V0C (ATPase H+ transporting V0 subunit c)
- GPR137 (G protein-coupled receptor 137)
- CDKN1C (cyclin dependent kinase inhibitor 1C)
- CCL5 (C-C motif chemokine ligand 5)
- PSMD10 (proteasome 26S subunit, non-ATPase 10)
- CAPZA2 (capping actin protein of muscle Z-line subunit alpha 2)
- OR7A5 (olfactory receptor family 7 subfamily A member 5)
- CUL9 (cullin 9)
- PGGT1B (protein geranylgeranyltransferase type I subunit beta)
- ALPG (alkaline phosphatase, germ cell)
- LINC01565 (long independently transcribed non-coding RNA 1565)
- ABHD2 (abhydrolase domain containing 2, acylglycerol lipase)
- MOG (myelin oligodendrocyte glycoprotein)
- ADCY2 (adenylate cyclase 2)
- SLC22A1 (solute carrier family 22 member 1)
- FKBP4 (FKBP prolyl isomerase 4)
- SH3BP5 (SH3 domain binding protein 5)
- MYO1F (myosin IF)
- RREB1 (ras responsive element binding protein 1)
- AFF1 (ALF transcription elongation factor 1)
- BCKDK (branched chain keto acid dehydrogenase kinase)
- OR7C1 (olfactory receptor family 7 subfamily C member 1)
- PKLR (pyruvate kinase L/R)
- HUS1 (HUS1 checkpoint clamp component)
- GNB1 (G protein subunit beta 1)
- CDK5RAP3 (CDK5 regulatory subunit associated protein 3)
- NPEPL1 (aminopeptidase like 1)
- EDA2R (ectodysplasin A2 receptor)
- RPL18 (ribosomal protein L18)
- KDSR (3-ketodihydrosphingosine reductase)
- IREB2 (iron responsive element binding protein 2)
- ATP2A3 (ATPase sarcoplasmic/endoplasmic reticulum Ca2+ transporting 3)
- AP1M2 (adaptor related protein complex 1 subunit mu 2)
- FGA (fibrinogen alpha chain)
- STAT5B (signal transducer and activator of transcription 5B)
- BUB1 (BUB1 mitotic checkpoint serine/threonine kinase)
- DCAF8 (DDB1 and CUL4 associated factor 8)
- ATP2C1 (ATPase secretory pathway Ca2+ transporting 1)
- DNAJC4 (DnaJ heat shock protein family (Hsp40) member C4)
- KCND3 (potassium voltage-gated channel subfamily D member 3)
- IRF1 (interferon regulatory factor 1)
- GAA (alpha glucosidase)
- COA1 (cytochrome c oxidase assembly factor 1)
- CEP76 (centrosomal protein 76)
- ARHGEF15 (Rho guanine nucleotide exchange factor 15)
- RAB11FIP2 (RAB11 family interacting protein 2)
- JMJD6 (jumonji domain containing 6, arginine demethylase and lysine hydroxylase)
- FHL2 (four and a half LIM domains 2)
- ARHGAP25 (Rho GTPase activating protein 25)
- NTRK2 (neurotrophic receptor tyrosine kinase 2)
- GPATCH1 (G-patch domain containing 1)
- C11ORF48
- CX3CL1 (C-X3-C motif chemokine ligand 1)
- JPT2 (Jupiter microtubule associated homolog 2)
- EPRS1 (glutamyl-prolyl-tRNA synthetase 1)
- APEH (acylaminoacyl-peptide hydrolase)
- RPA1 (replication protein A1)
- BIN1 (bridging integrator 1)
- GHITM (growth hormone inducible transmembrane protein)
- PDE4DIP (phosphodiesterase 4D interacting protein)
- DMAC2L (distal membrane arm assembly component 2 like)
- DEGS1 (delta 4-desaturase, sphingolipid 1)
- REEP4 (receptor accessory protein 4)
- ARID5B (AT-rich interaction domain 5B)
- SMNDC1 (survival motor neuron domain containing 1)
- CSPG5 (chondroitin sulfate proteoglycan 5)
- DPYSL4 (dihydropyrimidinase like 4)
- CRYZ (crystallin zeta)
- ERLIN1 (ER lipid raft associated 1)
- ARID4B (AT-rich interaction domain 4B)
- NOSIP (nitric oxide synthase interacting protein)
- HNRNPH2 (heterogeneous nuclear ribonucleoprotein H2)
- BBS4 (Bardet-Biedl syndrome 4)
- BAHCC1 (BAH domain and coiled-coil containing 1)
- CROCC (ciliary rootlet coiled-coil, rootletin)
- CASP3 (caspase 3)
- OR2W1 (olfactory receptor family 2 subfamily W member 1)
- DAXX (death domain associated protein)
- ATP5MG (ATP synthase membrane subunit g)
- VAV3 (vav guanine nucleotide exchange factor 3)
- IL16 (interleukin 16)
- MYBL2 (MYB proto-oncogene like 2)
- IFNA2 (interferon alpha 2)
- BTF3P11 (basic transcription factor 3 pseudogene 11)
- ADM (adrenomedullin)
- CDC5L (cell division cycle 5 like)
- SSTR3 (somatostatin receptor 3)
- UBE2L6 (ubiquitin conjugating enzyme E2 L6)
- CD4 (CD4 molecule)
- CISD1 (CDGSH iron sulfur domain 1)
- ERC2 (ELKS/RAB6-interacting/CAST family member 2)
- AGER (advanced glycosylation end-product specific receptor)
- P2RY13 (purinergic receptor P2Y13)
- C2CD2 (C2 calcium dependent domain containing 2)
- HRC (histidine rich calcium binding protein)
- TEX41 (testis expressed 41)
- ITCH (itchy E3 ubiquitin protein ligase)
- ASGR1 (asialoglycoprotein receptor 1)
- NUSAP1 (nucleolar and spindle associated protein 1)
- GPAA1 (glycosylphosphatidylinositol anchor attachment 1)
- NPAS2 (neuronal PAS domain protein 2)
- DPF2 (double PHD fingers 2)
- ETF1 (eukaryotic translation termination factor 1)
- SIKE1 (suppressor of IKBKE 1)
- PWP1 (PWP1 homolog, endonuclein)
- HFE (homeostatic iron regulator)
- PRDX6 (peroxiredoxin 6)
- BAHD1 (bromo adjacent homology domain containing 1)
- PLXNA1 (plexin A1)
- DKC1 (dyskerin pseudouridine synthase 1)
- TCF7 (transcription factor 7)
- SLC3A2 (solute carrier family 3 member 2)
- PCM1 (pericentriolar material 1)
- CDHR1 (cadherin related family member 1)
- FPGS (folylpolyglutamate synthase)
- HMG20B (high mobility group 20B)
- CEP170 (centrosomal protein 170)

Gene list: CPC006 LOVO 6H-hdac6 inhibitor isox-10.0
